# CRCGN010_HEPG2_24H:L20

Organism: Homo sapiens
Source: Harmonizome dataset Carcinogenome Chemical Perturbation Carcinogenicity Signatures
Set type: small molecule perturbation
Association: gene-small molecule perturbation associations by differential expression of gene following small molecule perturbation
Measurement: gene expression by L1000 assay

sulfuric acid compound with 2-methyl-1,4-benzenediamine (1:1) 10.44 um perturbation at 24 h in HEPG2 (Carcinogenome)

Increased expression (71):
CXCL2, LCN2, TXNRD1, NUDT9, PPARG, MVP, GNAI1, GPER1, FAH, GSTZ1, CYCS, UGDH, SQOR, GPATCH8, PLCB3, CGRRF1, ABHD4, CBR3, NANOS3, INPP1, AGL, BZW2, CRYZ, HERC6, PSMB8,
RAP1GAP, CEMIP2, CSK, SMARCD2, ACOT9, P4HTM, MAPKAPK5, ABCC5, BDH1, EVL, ZFP36, MAMLD1, HLA-DRA, ABCB6, FOSL1, TBP, KIFBP, TIPARP, SLC75A1, SQSTM1, NENF, RALB, PIH1D1, SNAP25, INTS3,
CCDC86, HIF1A, DUSP6, AXIN1, PCDHB11, BAG2, SLC41A3, MNAT1, CA14, STARD8, EPS8, MYC, NPDC1, MAST2, ATF3, CAB39, TJAP1, EIF4EBP1, SLC25A46, PLS1, NOP14

Decreased expression (60):
PCNA GNAS PUF60 CCNB2 TMEM109 CASP3 ZNF586 TSEN2 MAP4K4 RPS4Y1 CCNB1 HYOU1 FGFR4 DCK ITFG1 USP6NL RNASE7 PSRC1 SNX11 TLR4 HMGCS1 AURKB TCERG1 DNMT1 SCRIB
STMN1 IDH1 HSD17B11 WDR7 HMGCR ST6GALNAC2 EPB41L2 ZNF274 TYW2 ALDOC ACAA1 ERBB2 POLR1A BUB1B MSH6 MTA1 LRPAP1 ZNF804A KLHDC2 LOC124907782 ZNF16 NT5DC2 PLA2G15 PGM1 BNIP3L
CSTF1 ANKEF1 EXOSC4 PEG10 SESN1 TM9SF2 SYNE2 XPO7 UPF2 CENPU
